# LRWD1

Organism: Homo sapiens
Source: Harmonizome dataset CM4AI KOLF21J CRISPRi Gene Perturbation Atlas
Set type: gene perturbation
Association: gene-gene perturbation associations by differential expression of gene A following perturbation of gene B
Measurement: gene expression by RNA-seq

leucine-rich repeats and WD repeat domain containing 1.  (NCBI Entrez Gene Database, 222229)

Increased expression (219):
MS4A4A, RRAD, BLK, CABS1, GJB2, ARHGAP36, CD300A, SIGLEC1, GDNF, PNMA5, GLYAT, TNNI2, LIPH, PTX3, MC4R, SPINK4, TRIM15, CD163, TMEM244, TNNI1, OR1L6, ARRDC5, KHDC3L, LGALS2, MYO1A,
TSHZ1, SP9, SLC22A7, FGF9, MEIG1, ANXA2R, B3GNT6, TREML2, MUC22, CELA1, FABP12, CX3CR1, TMEM89, TCP11, LONRF3, SPINK13, RFX6, AREG, TENT5D, PLCZ1, SPATA25, LY6K, TBX10, MOV10L1, EXOC1L,
OR10AG1, TARM1, STMN4, SPEM1, PNLIPRP1, H1-8, CIROP, PLPP4, MINAR2, CCN6, FYB1, CES4A, HAO2, IL1R1, PRR4, MYOT, TMEM212, CD5, SELPLG, ALK, SLC6A4, SLC5A8, ZNF503, CHRNG, CFHR4,
SYCP2, FFAR3, PRRT4, SLC9A2, LEF1, BHLHA9, MSX2, CYP2F1, PCDHB13, PRB1, SCGN, ISLR2, SERPINA5, NIM1K, DLX1, IP6K3, TMEM132D, TFAP2A, APOD, DQX1, SMIM22, CHRFAM7A, PDCD1, FIGLA, PRSS57,
PRTN3, TOPAZ1, TBC1D26, PRR15L, GSTA1, MRLN, ZNF541, KISS1, SHISA8, HRCT1, RAB40AL, EPGN, C2CD4A, MAB21L3, TCP11X2, NIPAL4, SPINK9, UTS2B, ADAM8, CTXN2, C2orf66, PGK2, CDC20B, ORM1, IGIP,
GPRC6A, CLCA4, APOL3, STOML3, CPN2, RNF148, CCNA1, IL33, MZB1, MMP19, SDSL, C10orf105, PHACTR3, KIF12, SUN5, GAB4, DBH, DCST1, PLGLB2, MAGEC3, SERPINB3, PCDHAC2, ASCL5, RGR, LMO1,
SLC5A5, NCAN, SUPT6H, INPP5D, ARAP2, ABCB6, CCDC138, KCNT2, DNAI1, SLCO2A1, GREB1L, F7, SND1, POMGNT2, TMEM192, TRIM72, HRAS, PPARG, GNAZ, IL17D, ACSL6, DNAJC12, IGFBP2, HADHB, PNPLA1,
RASL11A, ADAM21, TMEM179, OR2A7, PGM5, CPED1, NOL3, TNFSF9, CLDN9, EIF2S3B, CELF6, ARHGEF12, PID1, SLC66A3, CYB561D1, SFRP1, RAD9A, TRIM69, ZNF433, GRIN2B, EPHA10, OR2AG1, ALLC, ISL1, BCKDK,
ZNF749, COA3, NTM, NDUFB5, OXCT1, APP-DT, KNSTRN, FDX2, ABCG2, CDC5L, HAS2, ZNF461, ATP10A, TUBE1, SLC16A10, CD40, SERINC2, HEBP1, SYTL2

Decreased expression (110):
KCNJ8, DKK2, SCN2B, C1orf53, FGF20, PSMA8, CD8B, SPMIP11, SRL, POTEI, TMEM217, PLGLB1, PRAM1, R3HDML, METTL17, TNFSF13, MYCT1, LYNX1, ABCG5, DRP2, RIMBP2, MGARP, KYNU, OR2A42, LDHC,
RAMP3, RSPH6A, POMC, CATSPER3, EBF3, FBXO43, GTF2A1L, ASIC3, FGR, PENK, ORM2, BGN, GREP1, OPTC, CIROZ, IMPG2, C6orf118, SLX1A, SIM2, FRK, SLC6A12, GATA2, C2, BBIP1, EVI5L,
USP30, STK32B, NPTXR, PLEKHG3, ALOX12B, USO1, CENPA, GMPR2, CCDC59, LINC02560, HSPA13, MYH3, ANGPTL7, ENPP3, ZNF417, PWWP3A, TTI2, LRIF1, DRC3, MED16, GPC1, ATP23, ARHGAP31, G3BP1, TNRC6C,
PHYHIP, UNC13D, OBSCN, CEP72, PARP1, MEGF10, IDO2, POLG, FCGBP, FAM86B2, EGLN3, TRPC4AP, EPG5, ADCY9, ZNF777, CROCC, OTUB1, TMEM259, FIGN, SLC35F6, FBXO32, POLRMT, MIEN1, SATB2, NLRC5,
MED14, VIPAS39, TMEFF1, XPR1, VTI1B, CACNB4, ANXA9, RTN4, ST8SIA2, KIF26A
